BA-02-FS63_0.1uM
Homo sapiens, Harmonizome dataset NIBR DRUG-seq U2OS MoA Box Gene Expression Profiles

Dose=0.1uM, (6aR,9R)-N9,N9-diethyl-N7-methyl-N7-phenyl-6,6a,8,9-tetrahydroindolo[4,3-fg]quinoline-7,9(4H)-dicarboxamide (Novartis, 45482794)

Link: https://pubchem.ncbi.nlm.nih.gov/compound/45482794
Set type: drug perturbation
Association: gene-drug perturbation associations by differential expression of gene following drug perturbation
Measurement: gene expression by RNA-seq

Increased expression (22):
PPDPF, HSPB1, RPL31, TNNT1, SERP1, PHPT1, PRRX2, CLPP, MTA3, PHLDB1, PGP, VAPA, RHOG, LAS1L, ITM2C, FBXW5, MYL6, DEPP1, IRAK1, CAMTA1, ITGB1, MYL9

Decreased expression (7):
- JPT1 (Jupiter microtubule associated homolog 1)
- PIAS1 (protein inhibitor of activated STAT 1)
- SDHB (succinate dehydrogenase complex iron sulfur subunit B)
- ABHD11 (abhydrolase domain containing 11)
- MRPL21 (mitochondrial ribosomal protein L21)
- RIOX1 (ribosomal oxygenase 1)
- TMEM268 (transmembrane protein 268)
